# LJP007 PC3 24H-KIN001-244-3.33

Organism: Homo sapiens
Source: Enrichr library LINCS L1000 Chem Pert
Set type: genes differentially expressed after treatment with a drug or compound
Resource: https://clue.io/

Up-regulated or higher (36):
- ABCG1 (ATP binding cassette subfamily G member 1)
- ACP6 (acid phosphatase 6, lysophosphatidic)
- ADAM28 (ADAM metallopeptidase domain 28)
- ALDH5A1 (aldehyde dehydrogenase 5 family member A1)
- AMDHD2 (amidohydrolase domain containing 2)
- BCL11A (BCL11 transcription factor A)
- BHLHE41 (basic helix-loop-helix family member e41)
- BIK (BCL2 interacting killer)
- CAMP (cathelicidin antimicrobial peptide)
- EMP1 (epithelial membrane protein 1)
- FAIM (Fas apoptotic inhibitory molecule)
- FCGBP (Fc gamma binding protein)
- FUCA1 (alpha-L-fucosidase 1)
- GPRC5A (G protein-coupled receptor class C group 5 member A)
- GRIA2 (glutamate ionotropic receptor AMPA type subunit 2)
- JADE2 (jade family PHD finger 2)
- KCNJ2 (potassium inwardly rectifying channel subfamily J member 2)
- MAF (MAF bZIP transcription factor)
- MAN1C1 (mannosidase alpha class 1C member 1)
- MTSS1 (MTSS I-BAR domain containing 1)
- MX1 (MX dynamin like GTPase 1)
- NPTX2 (neuronal pentraxin 2)
- OAS1 (2'-5'-oligoadenylate synthetase 1)
- OSBPL1A (oxysterol binding protein like 1A)
- PDE4D (phosphodiesterase 4D)
- POLG2 (DNA polymerase gamma 2, accessory subunit)
- PRSS23 (serine protease 23)
- QPCT (glutaminyl-peptide cyclotransferase)
- RPS4Y1 (ribosomal protein S4 Y-linked 1)
- SELENOP (selenoprotein P)
- SLC16A6 (solute carrier family 16 member 6)
- SLC35F2 (solute carrier family 35 member F2)
- SMAD3 (SMAD family member 3)
- SSBP2 (single stranded DNA binding protein 2)
- TM4SF1 (transmembrane 4 L six family member 1)
- TPD52 (tumor protein D52)

Down-regulated or lower (23):
- RCAN1 (regulator of calcineurin 1)
- OXTR (oxytocin receptor)
- GDF15 (growth differentiation factor 15)
- SPINK1 (serine peptidase inhibitor Kazal type 1)
- ALB (albumin)
- TCF7L2 (transcription factor 7 like 2)
- BNIP3 (BCL2 interacting protein 3)
- GREM1 (gremlin 1, DAN family BMP antagonist)
- RPS5 (ribosomal protein S5)
- IGKV1-5 (immunoglobulin kappa variable 1-5)
- RGS2 (regulator of G protein signaling 2)
- FERMT2 (FERM domain containing kindlin 2)
- MMP3 (matrix metallopeptidase 3)
- PROM1 (prominin 1)
- MT1M (metallothionein 1M)
- CITED2 (Cbp/p300 interacting transactivator with ED-rich tail 2)
- AREG (amphiregulin)
- ANXA3 (annexin A3)
- TFAP2B (transcription factor AP-2 beta)
- GCH1 (GTP cyclohydrolase 1)
- DPT (dermatopontin)
- MAGEA3 (MAGE family member A3)
- MAGEA6 (MAGE family member A6)
